Gene set: LJP008 A549 24H-resveratrol-10
Species: Homo sapiens
Database: Enrichr library LINCS L1000 Chem Pert
Set type: genes differentially expressed after treatment with a drug or compound
Resource: https://clue.io/

Up-regulated or higher (10):
C5, CAB39, CEP70, COL4A5, IPO13, IRS2, LDOC1, MAOA, RGS2, SIK1

Down-regulated or lower (8):
- CST7 (cystatin F)
- GPM6A (glycoprotein M6A)
- GPM6B (glycoprotein M6B)
- PENK (proenkephalin)
- PTCH1 (patched 1)
- S100A7 (S100 calcium binding protein A7)
- SLIT2 (slit guidance ligand 2)
- TIPARP (TCDD inducible poly(ADP-ribose) polymerase)
